Organism: Homo sapiens
Source: Enrichr library LINCS L1000 Chem Pert
Set type: genes differentially expressed after treatment with a drug or compound
Resource: https://clue.io/

Up-regulated or higher (9):
- ATP6V0E1 (ATPase H+ transporting V0 subunit e1)
- CAPG (capping actin protein, gelsolin like)
- CDHR1 (cadherin related family member 1)
- ENDOU (endonuclease, poly(U) specific)
- ERLIN1 (ER lipid raft associated 1)
- HTR5A (5-hydroxytryptamine receptor 5A)
- KCNQ1 (potassium voltage-gated channel subfamily Q member 1)
- TBC1D1 (TBC1 domain family member 1)
- ZNF33B (zinc finger protein 33B)

Down-regulated or lower (16):
- ACSBG1 (acyl-CoA synthetase bubblegum family member 1)
- CYP51A1 (cytochrome P450 family 51 subfamily A member 1)
- CLN5 (CLN5 lysosomal BMP synthase)
- LIMK2 (LIM domain kinase 2)
- COMMD4 (COMM domain containing 4)
- FUBP1 (far upstream element binding protein 1)
- DENR (density regulated re-initiation and release factor)
- MTCL1 (microtubule crosslinking factor 1)
- AK2 (adenylate kinase 2)
- AFF1 (ALF transcription elongation factor 1)
- FUT9 (fucosyltransferase 9)
- COPE (coat protein complex I subunit epsilon)
- TMEM255A (transmembrane protein 255A)
- CGREF1 (cell growth regulator with EF-hand domain 1)
- CEP85 (centrosomal protein 85)
- DR1 (down-regulator of transcription 1)

Gene list: CPC014 HT29 6H-ei-335-10.0
